Gene set: K562 SRT2104 10UM 24H
Species: Homo sapiens
Database: Enrichr library Sciplex Drug Perturbation Signatures 2025
Set type: genes differentially expressed after treatment with a drug or compound
Resource: https://jaspar.elixir.no/

Up-regulated or higher (500):
ABCC1, ABTB2, ACER3, ACSL4, ACTR3, ACTR3C, ACVR1, ACYP2, ADNP, AFF1, AGAP1, AGMO, AHCYL1, AHI1, ALDH1A2, ALS2, AMFR, ANAPC1, ANKRD13C, ANKRD17, ANLN, ANO6, ANTXR2, ANXA11, AP3M1,
APBB2, APOLD1, APPBP2, ARAP3, ARID1B, ARID2, ARID4B, ARIH1, ARIH2, ARL5A, ARMH3, ARPC3, ASCC1, ASPH, ASXL1, ATM, ATP11B, ATP11C, ATP1B3, ATP5F1B, ATP6V1A, AUP1, B4GALT5, BACH2, BAZ2A,
BAZ2B, BCL2L1, BCL6, BET1L, BORCS5, BRIP1, BTNL9, CA8, CAMK2G, CAMSAP2, CAMTA1, CANX, CAP1, CAPN2, CASC3, CAVIN1, CC2D1A, CCAR1, CCDC142, CCT4, CD2AP, CD63, CDC14A, CDC42BPA, CDCP1,
CDH12, CELF1, CENPK, CEP350, CEP89, CERS6, CFAP161, CFLAR, CHST11, CLCN3, CLIC1, CLIP2, CLSTN1, CMC4, CNOT2, CNOT6L, CNST, CNTNAP2, COG4, COL26A1, COMMD1, CPEB4, CPED1, CPPED1, CRADD,
CRTC1, CSPP1, CTDSPL2, CTNNA1, CUL5, CUX1, DARS1, DCTN2, DDB1, DENND4A, DENND5A, DIP2B, DLC1, DMD, DMPK, DNA2, DNAJC5, DNM1, DOCK11, DOCK2, DOCK9, DPM1, DYRK1A, EEF1D, EHD2,
EIF4E, ELL2, ELOVL5, ENPP3, EPAS1, EPB41, EPS15L1, ERC2, ETFA, EXO1, EZH2, FAM193A, FAM89A, FANCM, FBXO11, FBXW8, FGD6, FGF13, FKBP15, FLNC, FLOT1, FLOT2, FMN1, FNBP1, FNDC3B,
FRS2, FXYD5, GABRG3, GALNT15, GALNT2, GANAB, GATAD2B, GCLC, GCN1, GDA, GDNF, GNB1, GNPDA1, GOLGA2, GOLGA3, GOLGB1, GRB10, GRB2, GRIN2D, GTF2I, GTF2IRD1, GTPBP2, H3-3A, HIVEP1, HM13,
HMBOX1, HNRNPLL, HNRNPM, HOOK2, HSPG2, HUWE1, IGF2BP2, IGF2BP3, IGSF1, INVS, IPO11, IQGAP1, IQSEC2, ITGA5, JARID2, JPT2, KDM2A, KDM7A, KEAP1, KIAA0232, KIAA1958, KIF13B, KLHL8, KRT19, KSR1,
LATS1, LGR4, LIMA1, LLGL2, LMTK2, LNPK, LNX1, LPCAT3, LRP10, LRP1B, MACC1, MACF1, MACROD2, MAML2, MANBA, MAP2K2, MAP3K14, MAP3K5, MAP4K3, MAP4K5, MAPK1, MAPK14, MAPKAPK2, MARK4, MAST4,
MAU2, MBNL1, MBNL2, MCFD2, MED12, MED13, MED15, MED27, MEF2C, MFSD11, MGA, MGAT5, MIPOL1, MITD1, MORC3, MORF4L1, MPC2, MRPS35, MRTFB, MTDH, MTRF1L, MYH10, MYH9, MYLIP, N4BP1,
N4BP2L2, NAA11, NAA25, NAT10, NBEAL1, NCOA3, NCOR1, NEDD4L, NF1, NFAT5, NFATC2, NFRKB, NIPA1, NMNAT1, NPC1, NR6A1, NSD2, NT5C2, NUB1, NUCKS1, NUDT4, NUP133, NUP188, ODF2, OGG1,
OLA1, ORAI2, PABPC1, PARD3B, PCGF6, PDIA3, PDIA5, PDLIM5, PDXK, PHF19, PHTF2, PIK3CA, PIK3CB, PIP4K2A, PIP5K1A, PITPNM2, PKM, PKP4, PLD3, PLEKHA5, PLEKHH2, PLIN2, PMS2, POLG2, POTEF,
POU2F1, POU6F2, PPIG, PPM1D, PPM1E, PPP1R12A, PPP1R12B, PPP2R2A, PPP6R1, PPP6R3, PRAME, PRKAR2B, PRKCA, PRKCB, PROC, PRP4K, PSMD11, PSMD14, PSMD4, PTGES3, PTK2, PUM1, RAB31, RAB3GAP1, RAB5A,
RABGAP1, RALA, RAP1B, RBM4, RCC1, RERE, RFX7, RMC1, RMDN3, RNF111, RNF4, RNPS1, RPL13A, RPL38, RPL7, RPRD1A, RPRD2, RPS11, RPS14, RPS29, RPS6KA3, RRP7A, RSRP1, RTN3, RUNX1,
SAMTOR, SBF2, SCAF4, SCARB1, SCMH1, SCN9A, SELENOI, SEPTIN6, SEPTIN7, SERTAD2, SESN2, SFMBT2, SGMS1, SH3GL1, SHROOM1, SIMC1, SIPA1L1, SKAP2, SLC12A2, SLC25A23, SLC2A13, SLC30A5, SLC35E3, SLC38A2, SLC39A9,
SLCO2B1, SMAD3, SMIM44, SNRNP70, SNW1, SNX10, SNX29, SNX4, SORBS1, SORT1, SOX6, SP3, SPAG9, SPAST, SPATS2L, SQSTM1, SRP68, SRPK2, SRSF4, SS18L1, SSBP2, SSH2, ST6GAL1, STAM, STAU2,
STEAP1B, STK40, STON2, STRN, STX12, STX2, SUFU, SUPT16H, SURF4, SYNJ1, TAB2, TAOK3, TAX1BP1, TBC1D23, TBCA, TCF12, TCF7L2, TENT4B, TESK2, TEX2, TFPI, TGFB1, TGFBR3, TLK1, TM2D1,
TMEM117, TMEM120B, TMEM135, TMEM165, TMOD1, TNFAIP8, TNIK, TNIP1, TOM1L2, TPMT, TRA2B, TRAK1, TRAP1, TRAPPC9, TRIM4, TRIM56, TRNAU1AP, TRPS1, TSTD2, TUT4, TXNRD1, TYW1B, UBE2D3, UBE2I, UBE2L3,
UBE2S, UBL4A, UBR3, UBR5, UBXN7, UNC13D, UPF3A, USP15, USP3, USP48, USP6NL, USP8, VAPA, VCL, VEPH1, VHL, VIM, VPS13A, VPS13B, VPS26C, VPS53, VPS54, WDFY2, WDHD1, WDR26,
WDR73, WT1, XPO6, XPR1, YES1, YME1L1, YWHAQ, YWHAZ, ZBTB38, ZC3H13, ZC3HAV1, ZCCHC7, ZDHHC14, ZFAND3, ZFYVE1, ZKSCAN5, ZMIZ1, ZMYM4, ZNF124, ZNF3, ZNF518A, ZNF638, ZNF83, ZNF846, ZNRF1

Down-regulated or lower (500):
UBE3D, PRKDC, EIF4G2, RPL18, CUL1, D2HGDH, HIC2, TXNIP, TPX2, OSBPL3, NSMAF, DSCC1, FYCO1, SQLE, ESYT2, PRKAA1, FLT1, SETD2, RANBP1, CTCFL, NFE2L1, BLTP3A, RB1CC1, WDPCP, PAICS,
DMXL1, CASP8AP2, EGLN1, RPL7A, UBTF, SUMF1, RNF121, TUBA1C, SUZ12, ABCB8, URB1, JMJD1C, RPN1, ZC3H4, CTNND1, BAZ1A, CLTC, DNM2, NUP160, ANKMY2, NKTR, SERBP1, NIPSNAP2, CRKL, TLN1,
CTBP2, GPC5, PDE3B, LRRFIP2, ZBTB35, MRPS18B, KCNQ5, GSTCD, VPS35L, ZNF292, OGA, BUD23, SAMD4A, MDK, ZNF207, HLCS, PRRC2C, RACK1, TRPM7, STIL, EIF1, HSP90AA1, OSBPL9, KAZN, CNOT6,
TAF12, TP53BP2, ASH1L, MCM10, GATD1, PACSIN2, PDIA4, CNOT1, PARN, KBTBD2, NRF1, DENND1A, ISG20L2, SAMSN1, RBM6, RPS23, ASF1B, TUBB, ATP2A2, EEF2, TENM1, RABGAP1L, SCFD2, TMBIM6, SMC4,
MAP4K4, PSMD2, MAP1B, KIFC3, HSPA5, ZNRF3, TMEM245, SMARCC2, ZNF148, PLCB1, LARP1, TNRC6B, INPP4A, RBM26, VMP1, HAUS6, CARS1, NUP210, DHDDS, MLXIP, BRWD1, GRID1, RPL35, DNAJC9, GAPDH,
TXNRD2, TOP2A, LONP2, RAB3GAP2, RDX, YEATS2, PSME4, RFC2, CENPP, METAP1, SPIDR, BTRC, MUSK, LRIF1, ITFG2, HNRNPD, GYPE, SSRP1, SLC35F2, TEAD1, LONP1, ZKSCAN1, ESRRB, FNDC3A, HOMER1,
ANO10, MTHFD1L, CHKA, EIF3M, PRKCSH, NAA15, RCL1, ACTN4, HNRNPA2B1, KIF13A, DLG1, NCALD, VTI1A, UBN2, PRKCE, RPSA, ATG10, SEC31A, SCD, KDM4B, NDC1, HECTD4, SMARCA4, ARHGAP21, PHF21A,
RAB27A, DCAF10, SERGEF, LIMS1, XPO1, KLHDC4, KNL1, COX8A, CMIP, KMT2C, EIPR1, ELP2, ESYT1, ATP8B2, RPAP2, SLTM, NOL10, CIZ1, SSU72, HIPK2, OSBPL8, SH3GL3, TUG1, PRR11, WWP2,
TANC2, APTX, SMYD3, AGO4, YTHDF3, CUL3, FBXO42, IDE, RPL19, THEM4, SACS, SCLT1, ERI3, G3BP1, ZC3HC1, SON, CBFA2T3, CALR, CHEK2, CORO1B, SDCCAG8, MICAL2, ABCC4, SLC38A1, CLASP1,
ELAPOR2, HBG2, FAM168A, KCTD20, PAK1IP1, TNPO3, TOPBP1, HSPA4L, HDAC7, ZMYND8, CALU, TRAPPC8, RSL24D1, SEC63, MYO3B, RNASE3, ELOVL6, PTPN12, ABCF1, FAM3C, TNRC18, SLC25A12, RBL2, PAFAH1B1, LARS1,
INSIG1, BLTP1, OGDH, PDZD8, RBM28, DDX52, GAB2, SH3D19, LIN28B, RPS5, EHMT2, TMEM97, IMMP2L, CAPZB, HBG1, ADSS2, SRRM2, TAC4, IGF1R, HMGCS1, FOXP1, PDCD6IP, SLC25A1, PHF12, DNAJC7,
MAP4, PRKACB, ARFIP1, HMGA1, MTCL2, NRDC, DHCR7, PARP14, VAC14, TPM3, RTN4, QRICH1, CABIN1, R3HDM1, PDE8A, CCDC12, DHCR24, PFKFB3, PDCD11, COMMD10, ARID1A, KDM5B, ENOSF1, ANKRD11, FARS2,
PAN3, EIF4G1, CAPZA1, STXBP5, PRELID2, LOC112694756, RPL12, STIM1, EYA3, DNAJC1, NLK, ROCK2, ASH2L, CNOT9, GLB1, PCSK6, NAV1, TTC7B, MAP3K20, BRAF, ADGRV1, ENOX2, POM121C, FAM135A, TLK2,
SMAD5, DLK1, XRCC4, SSBP3, PTPRC, SLC25A42, MLEC, NEDD4, POM121, TM9SF3, PHKB, PITPNA, SMURF1, DHX30, STAG2, PTPRA, ITFG1, AK1, FAM20B, PBRM1, FXR1, ABL1, RIPOR3, TSC22D2, AP1S2,
RALGDS, HDGF, PLCL1, ST3GAL2, SPTBN1, ROBO2, PTP4A2, METTL2B, NMU, IWS1, CBX5, NSD3, YWHAE, ATXN10, KMT2E, EXOC4, EIF2B3, NASP, DST, ANKS6, SCG3, SF3A3, GNAS, TRIM24, SLC25A21,
ARFGEF1, DNPEP, MMS22L, IARS2, HERC1, UNK, PSMB2, SSR1, GINS4, TCOF1, SNX8, DNAH8, RPL28, FDPS, ACTR3B, GLUL, TPR, STAT5B, UBE2G2, ASCC3, USP49, HSP90B1, MTX2, KIF5B, KMT2A,
NCAM2, PTBP3, RPS18, PTGES2, SERPINB6, BZW2, TUBD1, ETF1, CHCHD3, ITPRIP, RNF168, AFG2A, ECSIT, PUM3, DGCR2, LDLR, ANGPT1, TANGO6, DEK, RELN, RNGTT, TAMM41, COG7, CYSTM1, BCAT1,
GDAP2, ARHGAP11A, DCAF6, RRM1, SRBD1, TRIM27, PCM1, POLH, FANCD2, ABL2, PPIB, GGT7, CCDC137, RAD51B, GABPB1, SLC7A11, TM7SF3, CTCF, KRIT1, ABCA7, SS18, MSI2, NSMCE2, SORCS1, RBM15,
TGOLN2, SLC25A17, UBE2D2, CSNK1A1, SET, ARHGAP24, RPL15, NIN, DIAPH1, AGAP3, MFGE8, CCNG1, CDC123, NOC2L, ABCA3, EML4, WRN, RPL22, PCDH9, CENPF, KAT6A, MKI67, ZNF451, TFRC, ATP11A,
SPATA17, EPS15, ACSM3, MDN1, WDR70, ITCH, ACAP2, SEC13, UBE2E1, SRP72, CR1L, SEPTIN11, BST2, MTERF1, POLA1, RPL6, FBXL13, FAF1, DROSHA, BAZ1B, TFCP2, ORC5, EPRS1, COPE, GCLM
